Gene list: 1-Phenylbiguanide
Species: Homo sapiens
Database: Enrichr library LINCS L1000 Chem Pert Consensus Sigs
Set type: genes differentially expressed after treatment with a drug or compound
Resource: https://maayanlab.cloud/sigcom-lincs/#/Download

Up-regulated or higher (239):
IDH2, PRODH, TRIB2, ENO3, TMEM109, NNMT, GLOD4, CNPY3, EDN1, AQR, GNG11, REPS2, MAF, SCG5, BHMT, MYCN, TGM2, ANPEP, IGF2BP3, TDO2, ATP8A1, FMO1, CADM1, CA12, DOCK9,
FOXN3, ADD3, IMPA2, SLCO4A1, STX1A, ALDH2, ATP2A3, PAH, TMT1A, IGFBP5, SAMSN1, SHROOM2, ZDHHC6, ACAD8, GUCY1A1, LUM, TP53, PTTG1IP, AFF1, SENP6, MFAP4, TACSTD2, VAV3, TTC17, MAGEA3,
SLC39A8, CERS2, BHMT2, APMAP, ICMT, MARCKSL1, ABLIM1, LAMC1, AHNAK2, KCNJ16, PRC1, DIO1, MAOA, PROM1, TSC22D1, ADGRL2, TEX30, RGS5, QDPR, GSTA1, BCHE, SSX2IP, ANKRD28, CBR1, HP,
LMCD1, GPX3, GNA15, PDZRN3, KLRK1, SPRY1, PTPRZ1, RHOBTB3, HGSNAT, FCN3, AQP3, SORL1, PITX1, UBR4, CDC25B, APOM, DLK1, FST, PGS1, NAXD, COL6A2, ODC1, UGT2A3, UGT2B28, ABCC4,
MAN1C1, HBS1L, MAP7, PLAT, TPM4, PARP8, GLDC, LRP2, KL, VNN1, LAMB1, HMGCS2, SLC7A8, TSPAN5, PAX6, UBE2A, HK1, NPR3, AURKA, SERPINA6, PTX3, NR1H2, GALNT2, NFE2L2, LEPROTL1,
RBPMS, TCF4, S100A7, NPRL2, DACT1, NGRN, PLIN2, TRAM2, HS2ST1, ABCA1, CD8A, IGFBP4, COL6A1, CALR, MED23, BEX4, ARHGEF7, SOD2, SLC27A3, GNMT, MEST, PDE10A, GATM, TNFRSF11B, CHST2,
PPIF, ADCY9, MN1, CD34, ENPEP, RGCC, ZBTB18, ENG, DPP4, PDZK1, RBKS, MTCL1, ID1, COL18A1, IL4R, SDF4, CHST11, FBXW2, ALDOB, VCAM1, CENPE, MBOAT2, HBB, CTSC, ALB,
CYP3A7, AGT, CCNF, ADAM8, GPX1, COLEC11, SLC3A1, WWC3, ACTB, TARDBP, CCND1, MGAM, JPT2, PPP4R1, ELOVL5, FGFR3, DLC1, CALML5, SFRP1, PIK3R4, MAGEA12, SERPINB2, FABP7, THAP11, PIP4K2A,
KCNJ15, GLUD1, GNAS, TFF1, GRK5, MAP3K5, F2RL1, KRT7, TUG1, GREB1, ATAD2B, LEPR, MAST4, CDK17, BUB3, OSBPL3, CLDN10, TACC3, SERPINA1, RHOB, EPCAM, MYL9, MAGEA6, SLC1A1, STX7,
ALDH8A1, SGK1, IGSF3, PEPD, TPM1, GATA3, RAPGEF5, JCHAIN, MMD, SLC17A3, ARHGAP5, PDLIM3, TULP4, MUC5AC

Down-regulated or lower (244):
MT2A, CTTN, RSL1D1, EIF5A, CERS6, RPL36AL, LEF1, IFNGR2, SLC16A1, ABCG2, POP5, HOXB6, PCDH9, PIGR, SELE, LDB3, BUD31, MT1E, GCNT3, SP100, FOXC1, MLF1, CNPY2, TLR4, GPRASP1,
DMXL2, ZNHIT1, SCNN1A, CRABP2, OAZ1, KLF10, RAB40B, LGALS8, ME1, ENAH, AHCYL1, ATP5PD, CEBPB, MDK, EPS8, GSTT1, CDKN2A, SLC35E3, PLOD3, TGFBR2, NR4A2, RPIA, AHCYL2, SNX2, SMCO4,
SLC7A11, TOX3, OPHN1, FIS1, IKZF1, NME4, RNH1, HMOX1, PPP1R3C, MECOM, SIGLEC15, MT1G, BCL10, BRCC3, DDIT4, GTPBP8, ADH1C, CTSK, KCNJ2, ASNS, ADAMDEC1, APOD, ARNT2, TPM2, MED6,
COL9A2, KCTD12, MET, YME1L1, SPINK1, FKBP5, ITGB3BP, LY96, CTSG, DMAC2L, DDIT3, GJA1, ZKSCAN1, CLDN3, ENPP2, UCHL1, RARRES1, OLFM4, CFTR, ATP6V1D, RGS2, FKBP9, MCL1, PAGE4, CSTA,
SULT1A1, DCLK1, HSPB1, NEFH, FXR1, DNAJB1, SEMA3C, PDGFD, CRYBG1, SCUBE2, PALMD, HLA-DPA1, MTUS1, TCEAL2, BCL6, CYBB, CAST, PLS1, BLVRB, ATF4, SYBU, MT1X, MIA, ARHGEF6, MEOX2,
ITGBL1, ATG3, MT1F, ARL4A, PCP4, CCN1, CCDC59, S100A9, HNMT, CARM1, IPO13, LSM8, DCAF7, CYP1B1, NPC1, ZMYND8, RPS4Y1, PRKAR1A, LYRM4, IRS2, CLU, CHAC1, GSK3B, EPHA3, COMMD4,
ZBTB38, LHFPL6, CDC42EP3, HIF1A, RCAN1, COX7A1, MT1H, SOX9, BHLHE41, CXCL13, CEACAM5, EDNRA, COG7, BFAR, RNF167, P4HTM, CYP4B1, IFRD1, INSR, TMC5, EFNB3, GABBR1, CEACAM7, NDUFAB1, AMIGO2,
TNFRSF12A, CEBPG, SLC12A2, OGN, RAC2, MMP7, GABRP, NBEAL2, CAV1, LGALS4, RRAGC, GEM, EIF4EBP1, POLR2J, LGALS3, JPT1, HSPA1A, IFITM2, SFRP4, SMARCD3, CFI, PTGS2, GPRC5A, CDKN1B, MDFIC,
CX3CL1, PIK3C2B, SSPN, TAGLN2, UBE2B, SAMD4A, SULF1, CDC42, IGF1, PSPH, LST1, PAPSS2, LGALS9, INHBB, POLR2J2, MAGOH, TANK, LYRM2, MSX1, NCF2, G0S2, MT1HL1, ADI1, EXPH5, LSM5,
TRIM2, PARM1, PRELP, CSRP1, CRK, TENT5A, CAV2, KPNB1, HSD11B2, ZNF277, LTB, SNX11, GSTP1, SSBP1, CLIC5, SAT1, RIN2, CASP7, GASK1B
